BRD-K92565319
Homo sapiens, Harmonizome dataset LINCS L1000 CMAP Chemical Perturbation Consensus Signatures

Set type: small molecule perturbation
Association: gene-small molecule associations by differential expression of gene following small molecule perturbation
Measurement: gene expression by L1000 assay

Increased expression (174):
PSMG1, RAP1A, SLC25A32, MYL12B, DSTN, SRP9, PRELID3B, ETFA, LYPLA1, SNRPB2, SGCE, CALD1, UBE2E1, POLR2K, PDP1, CEPT1, BCAS2, GAP43, H2AZ2, AZIN1, SELENOF, SDC2, CRIPT, RMDN1, MYL12A,
MSR1, UBE2K, HSBP1, RNF19A, ACTR2, ACP1, SPTSSA, GGH, CNIH1, GMNN, PAK6, NAA35, RAB1A, EPB41L4B, LZTS3, CRCP, TRIB1, OLR1, BZW2, HPRT1, AP3S1, EBAG9, DNAJA2, EIF3M, NEK7,
ADSS2, LDHA, C1D, MRPL13, RIOX2, PDLIM3, DPM1, NTAQ1, CCNC, UBE2B, DSG2, SLC12A5, ELOC, IDH3A, NRAS, CTNNAL1, TRA2A, ATP5PB, ACTR10, TAF9, HIPK1, REEP5, TFB2M, TFRC, UBE2NL,
SMAD5, SEC23A, AKAP11, UCHL3, RIDA, FABP4, FKBP1A, TAB2, RPS7, GLS, CTNNB1, STAG3, PPP1CB, CHKA, JAG1, ZNF669, RNF139, MRPS10, MPC1, RSL24D1, SNRPG, CDKN3, SMAD4, CYRIB, RIOK3,
MCFD2, LAMTOR3, RB1CC1, SCN2A, LAPTM5, CCDC90B, GPR75, THBS1, ARL1, ATP6V1C1, CHORDC1, CNIH4, ACTA2, UBR5, ARPC5, HSPE1, SC5D, THBS2, CYB5R4, ZC2HC1A, ARHGAP12, CDH11, CACNB4, CSNK1G3, ELL2,
NT5C3A, IPO5, CNBP, HIKESHI, TMEM230, AVIL, PLK3, ADK, CGRRF1, TRAM1, ENY2, ACSL1, TMED7, PKIA, ECHDC1, TPM4, CTTN, DOCK4, DCAF6, VAMP7, ERH, PGK1, TMED10, LRRC1, MED6,
AK4, MTMR6, MATR3, CHD1, FHL1, ZNF706, HNRNPK, CHMP5, APOC2, NPY, NXT1, SPIN1, ACTL6A, MCTS1, KPNA4, ARF4, SDHAF3, HIGD1A, TSPO, GNAI3, HAPLN1, MOB4, MED28, IFRD1

Decreased expression (244):
DDX23, RBM6, BMS1, PGAP3, KLHL22, TMEM39B, EXOSC10, TRIM68, HNRNPA1, DHX8, ICMT, XYLT2, TFCP2, CHD8, COPZ1, ARMH3, NUDCD3, DHX16, MYG1, CTCF, CEP164, PSMD3, INTS5, ACTR1A, FANCG,
RBM10, DCAF1, TNPO3, HARS2, KLRK1, CTDP1, PGAP2, RCC1L, SNRPA, GALNT11, TIMELESS, UBA7, GON4L, ERCC3, ESR1, TMBIM6, EZH1, UBE2L3, NUP98, BSCL2, MDC1, PARP12, KLRF1, FBXW4, DHX30,
CYP2B6, SEMA4C, SERPINB6, NME3, FRK, SAMM50, XCR1, PI4KB, FZD10, ERCC5, FSCN1, ZNF767P, TUBB1, LTBP4, CCHCR1, ZBTB17, ZNF34, SERPINB4, GSTK1, AGBL2, SLC61A1, CCL5, CHAD, ZNF609, C6orf47,
COX15, PTBP1, CCDC25, PRORP, PPBP, FASLG, TTC21B, LAX1, ABL1, CHD1L, TARP, RABEP2, IQCH, PLEKHA8P1, NELFA, CNOT1, SIK3, MAST4, ADCK2, VPS35L, PIGG, CHIA, SYNRG, ZNF592, ESYT1,
PPEF2, NMBR, DGLUCY, MOGS, DNAI2, DPF2, TMEM109, BTG2-DT, NALF2, FAM193A, CHERP, PPIL2, MCM7, SAFB, NMT1, LARP4B, GOLGA1, FASTK, HMG20B, CHMP7, HGSNAT, GAK, NPVF, KLRD1, CROCC,
CLSTN1, ARFGAP2, DNAI4, PIAS4, UNKL, ST7, BRD8, SF3A3, HPS1, MMP26, TACC3, CCR2, B3GALT5, ABCF1, ECHDC2, PIM2, ZNF835, XRCC1, SMARCD1, MED15, CDC16, ZC3HAV1, GSS, ENTREP3, DNAJC11,
SRRT, BCL2L13, BCAN, SETDB1, SETD2, TTC23, ZNF264, SKIC2, P3H1, WRAP53, TBX3, NFS1, INTS9, PTPN18, EDC4, ABI3BP, BTRC, ZNF174, DHX35, UBR4, NBAS, B3GALT4, VPS41, ERAP2, SUOX,
TRAF2, AGO1, TNFSF10, PHIP, SH2B1, CCNF, GJA4, SNRNP70, FAXDC2, PRPF19, NKIRAS2, SV2C, RRP8, LRCH3, ARHGAP19, NLRX1, VWA5A, RUFY1, ZNF446, SERPINB3, NFX1, IFT122, NANOG, EIF3B, TRANK1,
TBL1X, TOR3A, RHOT2, COBL, CFAP68, TJAP1, FOXM1, SUGP1, ZNF157, SMPDL3B, SEC14L5, TNKS, TAPBPL, UBE2C, USP47, LDLRAP1, TPPP3, RERE, RPL13P5, SLF2, PRR5, PAFAH2, ADD1, VCP, CD247,
MTOR, KEAP1, GNAL, E4F1, PLXND1, NCKIPSD, URGCP, TUBGCP2, SETD1B, TXNRD3, EGFL6, TCF25, PLEKHA5, ITK, HTT, ERLIN1, PF4V1, CDK5RAP1, NAXD
